Organism: Rattus norvegicus
Source: Enrichr library DrugMatrix
Set type: genes differentially expressed in rat or human cells and tissues after a compound
Resource: https://ntp.niehs.nih.gov/drugmatrix/

Up-regulated or higher (288):
Wbp2, Hmga2, Usp2, Capn9, Hrg, Sec11a, Cyp3a18, Zp3, Rps5, Jtb, Ndufb7, Trap1, Ctsl, Vdr, Ndufs7, SULT1C1, Marf1, Serpini2, Lage3, Anapc2, Leng9, Gne, Upb1, Itih3, Eif3h,
Ap2m1, Mrps35, Alb, Smim14, Mgat1, Psmb3, RGD1564906, Enpp2, Sqor, Rai14, Ppm1f, Tmem176a, Slc14a2, Pck1, Apoe, Katnbl1, Lsr, Rpl18, Ttc1, Syt11, Akr1a1, Eif3a, Mogs, Gda, Marchf6,
Capn15, Mtarc2, Rmnd5a, Hadh, Usf2, Coa5, Scp2, Zfp36l1, Gatad2b, Eif2s2, Cr1l, Mbl1, Yars1, Pigr, Mrps12, Tusc3, Ghdc, Eef1b2, Sparc, Nme1, Slc37a4, Pip5k1c, Mgmt, Faap24, Eif2s1,
Slc4a1, Dhrs3, Nradd, Pkd2, Ces1c, Lias, Ttn, Xylb, Hsd17b2, Srek1ip1, Ephx1, Sh2b1, Cyp2c6, Khk, Foxn3, Cela1, A2m, Rpl32, Nr1h4, Plekha1, Copb2, Mrnip, RGD1561181, Gsta2, Mat1a,
Ephx2, Cavin3, Atp5mc3, Rpl10a, Dctpp1, Srsf11, Psat1, Bri3, G6pc1, Nptxr, Rps20, LOC685548, S100b, Aifm1, Zeb1, Serping1, Slc7a9, Rps3a, Rrp7a, RGD1565889, Xirp1, Slc22a1, Cpt1a, Man2a1, Dnajc3,
Acadl, Tacr1, Asns, Pxmp2, C4bpb, Npm1, Emc3, Glyatl2, Fabp7, Ca3, Pnrc2, Cpn1, Pgap6, Pola2, Akr7a3, Araf, Ccng1, Tnfrsf11b, Atp5pb, Sars1, Psph, Tmem205, Cyp2e1, Ugp2, Apoa1,
Myd88, Abcb11, Cyb5a, Tmem147, Rps10, Spon2, Rabl6, Sod1, Kcnt1, Txnip, G0s2, Gadd45a, Slc3a2, Slc7a7, Mif, Cpne3, Cisd1, Polr2i, Pabir1, Cdh1, Egfr, Prdx4, Prpsap2, Rps17, Fads2,
Rbm25l1, Pcmtd2, Ddx24, Eif4ebp1, Reep6, Slc7a12, Mrps5, Nsa2, Stmn1, Retsat, Iars1, Scaf11, Tram1, Mgst1, B3gnt7, C8b, Flna, Gorasp1, Tnf, Tnfsf12, Tceal9, Adra1b, Pon1, Pbld1, Atp5f1c,
Fmo1, Stat3, Trnt1, Ube2b, Naxd, Mapk14, Abcc6, Pld2, Kcna2, Nme3, P4hb, Scn4a, Gc, Tln2, Vps51, Fetub, Herpud1, C9h2orf69, Mst1, Slk, Perp, Ptpn7, Nupr1, Cdc45, Acaa2,
Ibsp, Canx, Ndufb5, Dapk1, Gstm1, Gsta3, Ap2b1, Mat2b, Naxe, Lars1, Rps19, Chrna1, Acsm2, Fabp1, Nme2, Cops9, Mgat3, Cyp3a23-3a1, Amacr, Cars1, Acat1, Ptgr1, P2rx2, Bsg, Ang, Aldh6a1,
Gdf15, Hprt1, Shmt2, Serpina3n, Anp32a, Sult1b1, Osgin1, Papss1, Plau, Gars1, Slc2a2, Pccb, Gstt3, C3, Slc39a13, Arhgef12, Rps6, Fkbp11, Nedd4, Slc10a1, Kmt2b, Nipsnap1, Cnppd1, Fahd2a, Rpl29,
Mtus1, Prkd3, Asic3, Lrpprc, Vps33b, Rpsa, Ugt2b15, Dusp2, Jade1, Pgrmc1, Nipsnap3a, Smad5

Down-regulated or lower (312):
Tmed10, Swi5, RGD1565157, Lamtor1, Fbxo9, Clpx, LOC302085, Pgrmc2, Akr1d1, Nubp1, Tmem97, Ctsh, Dhtkd1, Tmem135, Mpc1, Map2k5, Psma1, Apoa5, Sdhd, HSD3B, Tmem14c, Tmem183a, Prdx1, Mpdu1, Sult1e1,
Aadac, Msmo1, Clu, Adi1, Agpat2, Isca2, Cycs, Tmed9, Hhex, Adora3, Popdc2, Pecr, Ldha, C1qc, Tars1, Wdr83os, Psmb4, Acta2, Cdc42, Cfap20, Acsl1, Serpind1, Plaat3, RGD1309362, Zc3h15-ps3,
Gck, Manf, Prph, Ei24, Ppa1, Psma6, Pacc1, Unc5a, Acox1, Ifngr1, Icam1, Snrnp25, Gnmt, Agt, Pdia3, Nr1h3, Mvk, Rad23b, Tmbim6, Mfsd2a, Serpina3m, Fmo5, Ubl3, Spp2, LOC120102456,
Hand1, Pttg1ip, Eif5, Sigmar1, Use1, Sert1, Nudt4, Nlgn2, Ctss, C1qa, Pxmp4, Cdc50a, Ahcy, Gckr, Nsdhl, Csrp1, Psma5, Adtrp, Hspe1, Tspan12, Hal, Ankrd13c, Fcna, Gls2, Hsd17b6,
Kynu, Serpina3c, Rhoa, Lhpp, Cdipt, Slc25a25, Mgat4b, Cxcl12, Atp1b1, Ctsf, Tubb4b, Nfe2l2, Dcxr, Rpl12, Napa, Ssr3, Apoc1, Adamts1, Tmem256, Pnrc1, Akr1c14, Ndufv2, Fermt2, Cyb5b, Copz1,
Kdelr2, Pnp, Hebp1, Pkdcc, Cyp1a2, Rpl6, Psmc2, HIAT1, Lcat, Cfi, Pklr, Slc22a18, Secisbp2l, RT1-DMb, Tfrc, Apoa2, Eci3, Slc16a1, Pdia5, Cd74, Acp2, Ier2, Rida, Abcc2, Ppif,
Cd302, Sephs2, Cp, Chmp5, Sumo3, Rab11a, Insyn1, CES5, Cope, Ndufa5, Apcs, Slc38a3, Nrep, C1qb, Nt5e, Ammecr1l, Ppp1r3c, Micos10, Ehhadh, Rbp1, Cyp2c22, Atp5mc1, Amfr, Grpel1, Sult1a1,
Cdh17, Sts, Ccl6, Hspa8, Cyp7a1, Hp, Atp5mc2, Dusp3, Spop, Rbis, G3bp2, Dynlt3, Tpt1, Acsl3, LOC120101643, Cyp51, Sult2a1, Mrfap1, Idi1, Dync1i2, Ethe1, Pmvk, Lypla1, Hmgcr, Aox1,
Tsku, Znrf1, Guk1, Rarres2, LOC100910973, Creld2, Atp5f1a, Adh1c, Bckdhb, Hmgcs1, Cox5a, Pah, Baat, Hspg2, Lamp1, Gjd2, Ddhd1, Hsd3b7, Glod5, Hao2, Hspa5, Dmgdh, Fasn, Chpt1, Sc5d,
Insig2, Pex13, Tmed2, Tmed7, Acly, Timm10, Tat, Nr0b2, Tst, Mmp14, Srd5a1, Aldh3a2, Bach1, Vdac3, Arpin, Sub1, Ssx2ip, Otc, Ran, Prelid1, UGT1A6, Emc10, Rpl10, Grhpr, Cyp4f6,
Maob, Mrpl16, Acss2, Psmb7, Azgp1, Sar1b, Abi1, Rps15, Mdh2, Rcl1, Zfp354a, Carhsp1, Mvd, Abhd14b, C5l1, RT1-Da, Atp6v0b, Cox7b, Irf2bpl, Stac3, Comt, Cebpa, Vtn, Glul, Uqcrc2,
Orm1, C10h5orf15, Dgat2, Cdo1, Txn1, Ebp, Hacd2, Pon2, Fads1, Sds, Ltap1, Selenof, C2, Msrb1, Mtor, Cacybp, Cbs, Cept1, Vdac2, Selenow, Avpr1a, Slc25a30, Selenop, Serp1, Tcp1,
Hsd17b12, Acadm, Myh9, Cyp2c11, Tm4sf4, Ldhal1, Prodh2, Mal2, Cth, Tyrobp, Snw1, Nqo1

Set: Nimesulide-30 mg/kg in Corn Oil-Rat-Liver-1d
